Gene list: CRCGN010_HEPG2_24H:A19
Species: Homo sapiens
Database: Harmonizome dataset Carcinogenome Chemical Perturbation Carcinogenicity Signatures
Description: hc blue no. 2 40.0 um perturbation at 24 h in HEPG2 (Carcinogenome)
Set type: small molecule perturbation
Association: gene-small molecule perturbation associations by differential expression of gene following small molecule perturbation
Measurement: gene expression by L1000 assay

Increased expression (27):
CBR3, ABCC5, TIMM17B, SMARCD2, CSK, C2CD2, SYNE2, P4HTM, AGL, ADGRE5, TAC4, SATB1, PHKA1, PPARG, ABHD6, NUDT9, SFTPB, SCYL3, CXCL2, KCNK1, INPP4B, TIMM22, ZBTB35, EPN2, DHDDS,
PSMB8, PRR15L

Decreased expression (31):
LDHD KDM3A CASP7 SLC35F2 YME1L1 TLR4 VAT1 RAI14 GNAS TRIB3 CCNB2 HERPUD1 PPOX HIF1A ITGB1BP1 IARS2 PARP2 TLE1 VDAC1 FASTKD5 ZNF586 PRPF18 TLCD3A LRPAP1 THNSL1
CTSD FGF9 FAM171A1 ATF3 DDX3Y IFT70A
